Organism: Homo sapiens
Source: Harmonizome dataset Tahoe Therapeutics Tahoe 100M Perturbation Atlas
Set type: drug perturbation
Association: gene-drug perturbation associations by differential expression of gene following drug perturbation
Measurement: gene expression by RNA-seq

Increased expression (100):
- EXT1 (exostosin glycosyltransferase 1)
- HLA-B (major histocompatibility complex, class I, B)
- ASPH (aspartate beta-hydroxylase)
- FN1 (fibronectin 1)
- FTH1 (ferritin heavy chain 1)
- FTL (ferritin light chain)
- SFTPA2 (surfactant protein A2)
- MYH9 (myosin heavy chain 9)
- NTN4 (netrin 4)
- SQSTM1 (sequestosome 1)
- SEPTIN9 (septin 9)
- B2M (beta-2-microglobulin)
- VEGFA (vascular endothelial growth factor A)
- VCL (vinculin)
- LOC112694756 (uncharaterized LOC112694756)
- CYP1B1 (cytochrome P450 family 1 subfamily B member 1)
- PLEC (plectin)
- HIPK2 (homeodomain interacting protein kinase 2)
- NR3C1 (nuclear receptor subfamily 3 group C member 1)
- SMAD3 (SMAD family member 3)
- TMSB4X (thymosin beta 4 X-linked)
- RPL35A (ribosomal protein L35a)
- HLA-A (major histocompatibility complex, class I, A)
- RPL37 (ribosomal protein L37)
- ITGA3 (integrin subunit alpha 3)
- PALLD (palladin, cytoskeletal associated protein)
- SRRM2 (serine/arginine repetitive matrix 2)
- MLPH (melanophilin)
- PITPNC1 (phosphatidylinositol transfer protein cytoplasmic 1)
- RNF213 (ring finger protein 213)
- CLIP2 (CAP-Gly domain containing linker protein 2)
- HIVEP2 (HIVEP zinc finger 2)
- NHS (NHS actin remodeling regulator)
- NRP1 (neuropilin 1)
- FHL2 (four and a half LIM domains 2)
- IFI27 (interferon alpha inducible protein 27)
- ZC3HAV1 (zinc finger CCCH-type containing, antiviral 1)
- ATP2B1 (ATPase plasma membrane Ca2+ transporting 1)
- LTBP1 (latent transforming growth factor beta binding protein 1)
- TBC1D8 (TBC1 domain family member 8)
- MT2A (metallothionein 2A)
- PELO (pelota mRNA surveillance and ribosome rescue factor)
- TMEM156 (transmembrane protein 156)
- NPAS2 (neuronal PAS domain protein 2)
- KSR1 (kinase suppressor of ras 1)
- EGR1 (early growth response 1)
- BNIP3 (BCL2 interacting protein 3)
- OSMR (oncostatin M receptor)
- HSPA8 (heat shock protein family A (Hsp70) member 8)
- DCBLD2 (discoidin, CUB and LCCL domain containing 2)
- NFKBIZ (NFKB inhibitor zeta)
- PDLIM5 (PDZ and LIM domain 5)
- AHNAK2 (AHNAK nucleoprotein 2)
- MAP1B (microtubule associated protein 1B)
- WWTR1 (WW domain containing transcription regulator 1)
- SHB (SH2 domain containing adaptor protein B)
- RPS27 (ribosomal protein S27)
- FLNA (filamin A)
- NXN (nucleoredoxin)
- ACTG1 (actin gamma 1)
- YWHAZ (tyrosine 3-monooxygenase/tryptophan 5-monooxygenase activation protein zeta)
- HLA-C (major histocompatibility complex, class I, C)
- CRIM1 (cysteine rich transmembrane BMP regulator 1)
- IFI6 (interferon alpha inducible protein 6)
- NUMA1 (nuclear mitotic apparatus protein 1)
- WDR1 (WD repeat domain 1)
- DST (dystonin)
- STC2 (stanniocalcin 2)
- YBX3 (Y-box binding protein 3)
- LMNA (lamin A/C)
- LOC102724023 (glutamine amidotransferase class 1 domain containing 3B)
- SDC2 (syndecan 2)
- SVIL (supervillin)
- MPRIP (myosin phosphatase Rho interacting protein)
- RPH3AL (rabphilin 3A like (without C2 domains))
- EIF1 (eukaryotic translation initiation factor 1)
- UBASH3B (ubiquitin associated and SH3 domain containing B)
- DNAJB1 (DnaJ heat shock protein family (Hsp40) member B1)
- JAG1 (jagged canonical Notch ligand 1)
- TMSB10 (thymosin beta 10)
- CAMK1D (calcium/calmodulin dependent protein kinase ID)
- NFE2L1 (NFE2 like bZIP transcription factor 1)
- BSG (basigin (Ok blood group))
- CDH11 (cadherin 11)
- RPLP0 (ribosomal protein lateral stalk subunit P0)
- NCOR2 (nuclear receptor corepressor 2)
- TPT1 (tumor protein, translationally-controlled 1)
- RPS6 (ribosomal protein S6)
- SH3KBP1 (SH3 domain containing kinase binding protein 1)
- ADAR (adenosine deaminase RNA specific)
- ETV1 (ETS variant transcription factor 1)
- ECE1 (endothelin converting enzyme 1)
- SLC6A6 (solute carrier family 6 member 6)
- GUK1 (guanylate kinase 1)
- AGO2 (argonaute RISC catalytic component 2)
- RPL11 (ribosomal protein L11)
- BCL3 (BCL3 transcription coactivator)
- TPI1 (triosephosphate isomerase 1)
- SRP14 (signal recognition particle 14)
- UBE2H (ubiquitin conjugating enzyme E2 H)

Decreased expression (100):
GBE1 HSPA5 CXCL8 NAMPT EFNA5 PTGS2 NRG1 GAPDH SLC5A3 NPM1 CANX UBC HSP90B1 CADM1 RBPJ ZNF292 TAS2R14 MRPS6 FNDC3B ITGA2 SUCO RPS27A MBD5 ARID4B LCORL
KCNMA1 BIRC6 NEK7 NAP1L1 PTMA CD109 NUCKS1 RASSF8 SPDYA HELZ CALU RAB1A FAM13A YME1L1 TRIO OGA ITGA1 SLC2A3 ERO1A SPAG9 ZSWIM6 TMEM165 TMEM263 P4HB ARL6IP1
TM9SF3 P4HA1 OSBPL8 IRAK3 AKT3 PDE4D ERO1B TFG AEBP2 SOD2 RSF1 FLNB PUM2 APBB2 UBA6 RBM39 ANKRD12 GNAS RYBP RAD51B RBM25 TXNIP CNOT2 PPP1CB ZMYND8
TM4SF1 PSMD14 QKI GOLGA4 GPC6 DNM1L MARCHF6 PDIA3 SCD ASPM LRRC23 ABL2 CDC73 PCBP2 FMNL2 COG5 SNX14 ZFP36L1 RIC1 ASH1L OSBPL3 BRWD1 MAPK8 HDLBP AP2B1

Gene set: Oxaliplatin_SW 900
Oxaliplatin perturbation in SW 900 cell line (Tahoe Therapeutics)
